Organism: Homo sapiens
Source: Enrichr library RNAseq Automatic GEO Signatures Human
Set type: genes differentially expressed between conditions of a GEO RNA-seq study

Up-regulated or higher (250):
ABCA13, ABCC3, AC004231.7, AC009950.1, AC015688.3, AC108448.2, ACSS3, ADAMTS15, ADAMTS5, ADAMTSL4, ADARB1, ADGRD1, ADRA2A, AHR, AK3, AKR1E2, ALDH3A2, AMIGO3, APOL1, APOL6, ARL4C, ARPIN, ARRDC4, BCL2, BEND3P1,
BMERB1, BMP8A, BORCS7, BTBD2, C1GALT1, C6orf132, CAB39L, CACNB2, CCDC122, CCDC144A, CCDC69, CCDC71L, CDC42EP2, CERS4, CES1, CH17-64J14.4, CHD6, CIBAR1, CISH, CNTNAP2, COL15A1, CPA4, CREBL2, CSGALNACT1, CTD-2561J22.2,
CTD-2576F9.1, CUL4B, CYB5A, CYBRD1, CYP1B1, DAND5, DAPK1, DCN, DDX10, DENND5B, DNM1P46, DPYD, DSEL, DYNC2H1, DYNC2I1, EBF4, ECE1, EEF1GP1, ELN, F10, FAM86EP, FBLL1, FGF9, FILIP1, FNBP1L,
FOLR1, FOXC1, GASK1B, GCNT4, GET1, GID4, GLIPR1L2, GNL3LP1, GNRHR2P1, GPM6A, GPX7, GSTM5, GTF2H2, GUCY1A2, GYG2, HEG1, HERC2P8, IDS, IFIT5, IFITM2, IGF1R, IGF2, IGFBP3, IGFBP4, IL15,
IL17RB, IL7, IMPA2, INSIG2, IPMK, IRAK1BP1, IRS1, ITGB8, KCNC3, KCNMB4, KIAA1143, KIT, KITLG, KIZ, LA16C-306E5.2, LACC1, LAYN, LGR5, LMBRD1, LRIG3, LYRM4, MAB21L1, MAP6, MEGF8, MID1,
MPV17L, MSANTD4, MSH2, MUC1, MYCBP2, MYL3, MYLK4, MYO1B, N4BP2L1, NAALADL2, NACAD, NCKAP5, NEDD8-MDP1, NEGR1, NMUR1, NR1D2, NSUN7, OLR1, P2RX7, PALM2AKAP2, PALMD, PARD3B, PCDHB11, PCDHGB3, PCDHGB7,
PCMTD1, PDE6B, PDK4, PHIP, PIGP, PIR, PKIA, PLA2R1, PLAG1, PLCE1, PLD1, PLXNA4, PSIP1, PTCHD4, PTGFRN, QPCT, RAB27B, RAB36, RAD1, RAET1E, RASSF8, RBM43, RBPMS, REV3L, RGPD1,
RGPD2, RIPK4, RP11-1212A22.4, RP11-124L9.6, RP11-219A15.1, RP11-290H9.2, RP11-325O24.5, RP11-371A22.1, RP11-745O10.4, RP13-1032I1.10, RRM2B, RSPO3, RWDD4, SARM1, SASH1, SCUBE2, SECTM1, SEMA3C, SEMA5A, SH2D4A, SH3BGR, SHANK2, SLC16A7, SLC38A1, SLC41A1,
SLC6A16, STAG2, STAT1, STC1, STMN2, SWAP70, SYPL1, TANK, TCAF1, TET1, TFDP2, TFPI, TFR2, TMEM106B, TMEM123, TMEM47, TMTC1, TMX3, TNFSF12-TNFSF13, TP53TG3D, TPD52L1, TRAF3IP2, TRANK1, TRIM16L, TRIM2,
TRIOBP, TRIQK, TSHZ1, TTC9, UBL4B, UGCG, USP32P1, VAMP4, WBP1L, ZBTB26, ZBTB44, ZDBF2, ZMAT4, ZNF253, ZNF354C, ZNF358, ZNF395, ZNF493, ZNF502, ZNF521, ZNF582, ZNF708, ZNF737, ZNF829, ZNF91

Down-regulated or lower (250):
WNK4, LAG3, ADAMTS12, GSTO1, CD4, LRRC71, LYPLA2, AP5Z1, DGKQ, ASAP1, INTS6L, ENG, GLS, C5orf63, AC093724.2, ECSCR, NBL1, RGS16, POU3F3, AP1G2, IL18, ST6GAL2, EPG5, HOXD1, RIN2,
GALNT10, DAPK3, CA12, DGKI, GUSBP9, TP53I3, F11R, HOXB8, EXOC3L2, FBXL6, ZMAT1, FBXL16, PSME2, MARK1, STPG4, TLL2, PLEKHH3, SLC7A5P2, BACE2, ARPC1B, CDYL2, DOK4, AC127070.1, GMPPA, REX1BD,
CAMK1D, SERPINB7, CLEC12A, COTL1, RTL10, IGHVII-30-43, TGFBI, SDC1, H3-7, LRP5L, SMG1P4, CLSTN2, EPHA5, ATP6V0B, GCA, CRISPLD2, DAD1, IMPDH1, ITGB1BP2, GTF2H4, ATG4B, EIF5A, SP9, METTL15P1, SPECC1,
OSGIN2, CDK14, WASH3P, SMCO4, HSPB1, VASP, F2R, MAPK11, ITGB3, ARHGAP31, SC5D, MLLT11, MUS81, HCLS1, TNS1, MAP2, PGAP6, GLIPR1, C9, INKA1, PDLIM3, NCAM2, FTSJ3, SMG1P5, TCF7,
PLEKHH2, PLEK2, FRMD4A, LIMS3, NMB, P4HA2, SEC24C, PSTPIP2, SLC25A39, PLEKHG4, SLX1A, MOGS, REXO4, PABPC4L, ANXA2, ENPEP, TMED9, SERTAD3, XYLT1, RAB43P1, KLHL17, ACTC1, ATP1B3, CTPS1, RP11-468E2.2,
KHDRBS3, PCDH10, KCNS3, ADGRE5, NPHP3-ACAD11, ZFYVE27, RP11-432B6.3, GBA2, BRICD5, TACSTD2, CDR1, PLPP4, GPC6, HOXB6, CYP1A2, GSN, HOXB2, PSMB3, PSMD2, PLXND1, TIMM17A, NTMT1, VXN, SLC14A1, GOLGA3,
POU2F2, GCSHP5, TXNL4A, LPAR2, PLEKHG3, UAP1L1, PGP, PRG4, FN1, ALDH1B1, LTBP2, SNX8, C1DP1, MRPL23, NT5DC3, CD24, ZNF276, FCRLA, DHDDS, EOGT, LOXL1, CREB3, MICAL2, THOC3, RPS26,
NHERF1, LRRC32, GUK1, MAP3K6, RTL1, UBE2F-SCLY, AC013264.1, MIA2, DVL1, MT2A, CAMK4, PFN4, KSR1, CTD-2583A14.10, PDLIM5, PDLIM2, CHRDL1, IL27RA, ASPN, LCTL, KRT18, GMPPB, PRELID1P1, ENPP1, FZD7,
TPM1, DOCK4, C5AR1, POMP, RNF128, GDF7, KRT8P14, CDK15, PTGIR, RNF181, RGS4, PRICKLE4, HOXB9, EYA1, MAP3K11, NME1-NME2, SLC52A2, TMED7-TICAM2, PPM1J, PCSK7, EIF3CL, WNT16, RP11-423H2.1, STK38L, AC007325.4,
COL10A1, ZNF335, CCDC116, CGB5, CMKLR1, ARPC4, HTR1D, DYNC1I1, NHSL2, RP11-727A23.1, POMK, GFUS, WNT5B, LTBP1, CELF1, PRELID3A, MTCO1P40, ABTB2, EXOSC9, MYO10, CACNB1, XKR6, DMXL2, PEDS1-UBE2V1, SCUBE3

Gene set: Family Lmna-Related Implicated Pathogenesis GSE125990 1
Study: GSE125990
